Gene list: CPC012 A549 6H-BRD-K35004659-10.0
Species: Homo sapiens
Database: Enrichr library LINCS L1000 Chem Pert
Set type: genes differentially expressed after treatment with a drug or compound
Resource: https://clue.io/

Up-regulated or higher (53):
- BFSP1 (beaded filament structural protein 1)
- C5 (complement C5)
- CCKAR (cholecystokinin A receptor)
- TP53AIP1 (tumor protein p53 regulated apoptosis inducing protein 1)
- BBIP1 (BBSome interacting protein 1)
- ALDH3B1 (aldehyde dehydrogenase 3 family member B1)
- ACVR1 (activin A receptor type 1)
- NKAPD1 (NKAP domain containing 1)
- CPD (carboxypeptidase D)
- ABCA4 (ATP binding cassette subfamily A member 4)
- BMAL1 (basic helix-loop-helix ARNT like 1)
- ACAA2 (acetyl-CoA acyltransferase 2)
- RNASET2 (ribonuclease T2)
- CYP2E1 (cytochrome P450 family 2 subfamily E member 1)
- STIMATE (STIM activating enhancer)
- IMPDH1 (inosine monophosphate dehydrogenase 1)
- ZC3H7B (zinc finger CCCH-type containing 7B)
- ARHGAP22 (Rho GTPase activating protein 22)
- IFT122 (intraflagellar transport 122)
- SIRT3 (sirtuin 3)
- ARHGAP19 (Rho GTPase activating protein 19)
- SHCBP1L (SHC binding and spindle associated 1 like)
- HTR5A (5-hydroxytryptamine receptor 5A)
- BIRC2 (baculoviral IAP repeat containing 2)
- ADCY2 (adenylate cyclase 2)
- ERAL1 (Era like 12S mitochondrial rRNA chaperone 1)
- IKZF1 (IKAROS family zinc finger 1)
- APC2 (APC regulator of Wnt signaling pathway 2)
- NEU2 (neuraminidase 2)
- FGFR4 (fibroblast growth factor receptor 4)
- NPAS2 (neuronal PAS domain protein 2)
- DCAF11 (DDB1 and CUL4 associated factor 11)
- GHR (growth hormone receptor)
- DNAH3 (dynein axonemal heavy chain 3)
- HEMK1 (HemK methyltransferase 1, mitochondrial release factors N(5)-glutamine)
- CCNB2 (cyclin B2)
- GTF2H3 (general transcription factor IIH subunit 3)
- TANK (TRAF family member associated NFKB activator)
- INF2 (inverted formin 2)
- TMEM132A (transmembrane protein 132A)
- HS3ST3A1 (heparan sulfate-glucosamine 3-sulfotransferase 3A1)
- NUP93 (nucleoporin 93)
- IGFALS (insulin like growth factor binding protein acid labile subunit)
- FLJ42627 (uncharacterized LOC645644)
- CD53 (CD53 molecule)
- ZBTB24 (zinc finger and BTB domain containing 24)
- TPI1 (triosephosphate isomerase 1)
- BICD1 (BICD cargo adaptor 1)
- PLCE1 (phospholipase C epsilon 1)
- CEP76 (centrosomal protein 76)
- ING1 (inhibitor of growth family member 1)
- GRN (granulin precursor)
- ALG8 (ALG8 alpha-1,3-glucosyltransferase)

Down-regulated or lower (37):
ACTL8 ALDH9A1 ANKRD36BP2 ANP32E ARHGAP25 ASIC2 ATP5PO CACNA1I CAPNS1 CAPRIN1 CCDC33 CCDC40 CDK1 CDKN1C CEP104 CRHR1 CYP3A43 DAXX DCPS EGFR ELF5 ERAP1 ETHE1 FERMT2 FOXP3
GNA15 GOLGB1 GTF2E2 HS3ST1 MYL9 NMT1 NUSAP1 OPLAH PLEKHH3 SESN1 TFDP1 ZC2HC1C
